palbociclib_LS 180
Homo sapiens, Harmonizome dataset Tahoe Therapeutics Tahoe 100M Perturbation Atlas

palbociclib perturbation in LS 180 cell line (Tahoe Therapeutics)

Set type: drug perturbation
Association: gene-drug perturbation associations by differential expression of gene following drug perturbation
Measurement: gene expression by RNA-seq

Increased expression (100):
SLC12A2, KRT8, HSPA8, NEBL, AFF1, TXNIP, SRRM2, KRT18, LMO7, VEGFA, EXT1, GMDS, FAT1, EEF1A1, ATXN1, HIVEP2, ATP2B1, CEMIP2, P4HB, MYH9, CADPS, FNDC3B, GAREM1, LGR4, WHRN,
HNRNPA1, SPTBN1, TGFBR3, CLCN3, MUC6, EIF1, EEF2, MUC13, CRIM1, UNC13B, RNF145, GFPT1, PPP1R15A, EZR, CALR, PARD3B, MYO5B, SEL1L, TTC3, MBNL2, SLC2A1, PLEC, TRIM2, PDIA4, EIF4B,
AKAP13, BRD2, ZSWIM6, PIGR, PDZD8, MGAT5, CEMIP, LOC112694756, PDIA3, USP6NL, TGFBR2, CCSER1, GOLGA4, DNM2, MBNL1, VMP1, MUC5B, UBE2H, RPL21, ARL15, ATF3, ARHGEF12, APLP2, TPM3, DSCAM,
DHFR, FHIP1A, NUMA1, DNAJC3, ABHD2, SIK3, SHB, MPRIP, RPS12, PFKFB3, MARCHF3, FOSB, SHROOM3, ADGRV1, HYOU1, RPL3, PPP3CA, CASZ1, EPHB2, PCBP2, SON, PDIA6, WNK1, SPTAN1, MYO1E

Decreased expression (100):
- PTMA (prothymosin alpha)
- NPSR1 (neuropeptide S receptor 1)
- ATP1B1 (ATPase Na+/K+ transporting subunit beta 1)
- CD55 (CD55 molecule (Cromer blood group))
- ANXA2 (annexin A2)
- TMSB10 (thymosin beta 10)
- HSPA5 (heat shock protein family A (Hsp70) member 5)
- TPM4 (tropomyosin 4)
- HSP90AA1 (heat shock protein 90 alpha family class A member 1)
- ANTXR2 (ANTXR cell adhesion molecule 2)
- FERMT1 (FERM domain containing kindlin 1)
- S100A6 (S100 calcium binding protein A6)
- GCC2 (GRIP and coiled-coil domain containing 2)
- GREB1L (GREB1 like retinoic acid receptor coactivator)
- SLC35F3 (solute carrier family 35 member F3)
- GRIN2B (glutamate ionotropic receptor NMDA type subunit 2B)
- ARL6IP1 (ARL6 interacting reticulophagy regulator 1)
- IER3 (immediate early response 3)
- FLNB (filamin B)
- TPT1 (tumor protein, translationally-controlled 1)
- HSPD1 (heat shock protein family D (Hsp60) member 1)
- PITPNC1 (phosphatidylinositol transfer protein cytoplasmic 1)
- EPCAM (epithelial cell adhesion molecule)
- ASPH (aspartate beta-hydroxylase)
- RPS24 (ribosomal protein S24)
- LAMA4 (laminin subunit alpha 4)
- RPLP1 (ribosomal protein lateral stalk subunit P1)
- HMGB1 (high mobility group box 1)
- CENPF (centromere protein F)
- ALCAM (activated leukocyte cell adhesion molecule)
- TFF1 (trefoil factor 1)
- HMGA1 (high mobility group AT-hook 1)
- ITGA2 (integrin subunit alpha 2)
- MUC17 (mucin 17, cell surface associated)
- ENO1 (enolase 1)
- RNF217 (ring finger protein 217)
- BCAT1 (branched chain amino acid transaminase 1)
- SERPINB1 (serpin family B member 1)
- DEK (DEK proto-oncogene)
- AHNAK (AHNAK nucleoprotein)
- SERPINE2 (serpin family E member 2)
- FUT8 (fucosyltransferase 8)
- CALB1 (calbindin 1)
- DCBLD2 (discoidin, CUB and LCCL domain containing 2)
- NALF1 (NALCN channel auxiliary factor 1)
- ANLN (anillin, actin binding protein)
- F3 (coagulation factor III, tissue factor)
- DIAPH3 (diaphanous related formin 3)
- KPNB1 (karyopherin subunit beta 1)
- GNAS (GNAS complex locus)
- PSD3 (pleckstrin and Sec7 domain containing 3)
- SMC4 (structural maintenance of chromosomes 4)
- ARHGAP5 (Rho GTPase activating protein 5)
- CALM2 (calmodulin 2)
- SOX4 (SRY-box transcription factor 4)
- KIF5B (kinesin family member 5B)
- VCL (vinculin)
- MKI67 (marker of proliferation Ki-67)
- NRN1 (neuritin 1)
- KLK10 (kallikrein related peptidase 10)
- SLCO1B3 (solute carrier organic anion transporter family member 1B3)
- TMEM123 (transmembrane protein 123)
- HDAC2 (histone deacetylase 2)
- TUBA1B (tubulin alpha 1b)
- SCD (stearoyl-CoA desaturase)
- EHBP1 (EH domain binding protein 1)
- CENPE (centromere protein E)
- NAP1L1 (nucleosome assembly protein 1 like 1)
- H1-0 (H1.0 linker histone)
- TOP2A (DNA topoisomerase II alpha)
- S100A10 (S100 calcium binding protein A10)
- RAD21 (RAD21 cohesin complex component)
- RIN2 (Ras and Rab interactor 2)
- MYL12A (myosin light chain 12A)
- VDAC1 (voltage dependent anion channel 1)
- RPL34 (ribosomal protein L34)
- PTPRR (protein tyrosine phosphatase receptor type R)
- PPARG (peroxisome proliferator activated receptor gamma)
- TUBB (tubulin beta class I)
- MAML2 (mastermind like transcriptional coactivator 2)
- LDHA (lactate dehydrogenase A)
- ECT2 (epithelial cell transforming 2)
- PRSS3 (serine protease 3)
- ITGB1 (integrin subunit beta 1)
- CCND1 (cyclin D1)
- IRF2BP2 (interferon regulatory factor 2 binding protein 2)
- ASPM (assembly factor for spindle microtubules)
- CRYBG1 (crystallin beta-gamma domain containing 1)
- YWHAE (tyrosine 3-monooxygenase/tryptophan 5-monooxygenase activation protein epsilon)
- CNOT2 (CCR4-NOT transcription complex subunit 2)
- LSAMP (limbic system associated membrane protein)
- TUBB4B (tubulin beta 4B class IVb)
- HMGB2 (high mobility group box 2)
- ZMYND8 (zinc finger MYND-type containing 8)
- ROCK2 (Rho associated coiled-coil containing protein kinase 2)
- HNRNPK (heterogeneous nuclear ribonucleoprotein K)
- NSD2 (nuclear receptor binding SET domain protein 2)
- FRMD5 (FERM domain containing 5)
- PATJ (PATJ crumbs cell polarity complex component)
- PHLDA1 (pleckstrin homology like domain family A member 1)
